Organism: Mus musculus
Source: KnockTF
Method: differential expression after knockdown or knockout of a transcription factor or cofactor; direction is not given

Most changed genes, in the source's order (500):
Mir1192, Gal3st3, Gm15612, Rimklb, Mir100, BB031773, Pi16, Mrrf, Dpy19l4, D030047H15Rik, Frzb, Rbm17, Mir23b, Slc2a12, Plek, Uts2, Arr3, Mir218-1, Abtb1, Prcc, AI467606, Gm16907, Cdh22, Apoc4, P2ry6,
Chrm4, Dlx4, Afap1, Ppef1, 5730405O15Rik, Pira11, A230020J21Rik, 4930564D02Rik, Krtap5-4, 4930455C13Rik, 1700120G07Rik, Mir3078, Ubl5, Fam168a, Gm10466, Gnat3, Or2l5, Slc6a2, Vmn2r22, Ankrd13c, Pmp2, Vmn2r27, Txnrd2, Entrep2, Ido2,
Gm15941, Zfy1, Rps5, Ankrd42, Ier2, P2ry4, Zmat1, Rcan3, Mir744, Zc3hc1, Ibtk, Pabpc4l, Capza2, Ephb3, Cep290, Lgr5, Tac4, 4930448C13Rik, Mos, Nubp1, Wscd2, Tcl1b1, Nudt13, Snx24, Pcdhga8,
Vat1l, Pex16, Stim1, Ube2b, Gm1720, Pde3b, Mtrnr2l7, Flnb, Plod3, Or1af1, Hamp, Raet1d, Cd209c, 4930441J16Rik, Mir676, Vmn1r90, Elac2, Gm15104, Mir3066, Nutf2, Fadd, I830077J02Rik, Snx2, Cep120, Cuedc1,
Ang4, Ndufc2, Aym1, Morn5, Ugt1a7c, Chrna2, Znhit1, Aqp5, Cyp4b1, Gm9758, Ceacam-ps1, Raph1, Slfn9, Vamp8, Eif6, Pdzd11, Traf5, Sf3b3, Nanos3, 4933427E13Rik, Dnajc15, Spink8, Slc10a5, Mir1960, Gm19466,
Ifna7, Snord1a, St3gal4, Zfp28, Gm14015, Rnf5, Trim28, Tex38, Fbxw14, Kif21b, Impa1, Tgm4, Reln, BC051665, Xlr3c, Tkt, Mir344d-2, B230209E15Rik, Crim1, Otx2os1, Rbpjl, Fbxo2, Trim43a, Slc7a5, Rimbp3,
Lsm5, Duox1, Gars1, Dexi, Khdc1b, Ckap4, Snord8, Pglyrp1, Slc14a1, Vmn1r151, Kap, 6030468B19Rik, Mir690, Trappc4, Zfp148, Pnpla5, Junb, Vmn1r169, Ifna11, Pdp2, Agap3, Stmn1, Cplx4, Chrna7, Pds5a,
Crmp1, Barhl2, L1cam, Naf1, Ces2g, Ugt1a1, Nudt21, Myh11, 4933429O19Rik, Cdh17, Gnb3, Megf6, Gm2109, Rybp, Atp6v1d, Nmt1, Pyy, Trex2, Gm17019, Ldaf1, Mrps16, Gm13498, Adamts9, Mmaa, Ranbp2,
Ugt1a6b, Rpl4, Ppfia4, Ugt1a5, Ltf, 4933436E23Rik, 1600002D24Rik, Tpsg1, Gm14634, Prune2, Csmd3, Parvb, Parp11, Or2w1, Clmb, Defb26, Dph2, Dus3l, Hoxd9, Ash1l, Kif2c, Kcnk16, Sag, Mrgpre, Mir2136,
Actc1, Gpr158, 1700027H10Rik, Bhmt, Speer8-ps1, Eral1, Gipc3, Ugt8a, D5Ertd579e, Mx2, Fabp9, 1810018F18Rik, Kdm2a, Zpbp, Gosr2, Mir344g, Acsl4, Ces4a, Rap1a, Gm7977, Tppp3, Zbtb1, Plb1, Cxcl13, Tnrc6c,
Ifnl3, F8a, Tex16, Cyth4, Atg9b, Gpr37l1, Gm10790, 5031410I06Rik, Mfng, Crabp1, Cmtm2b, Doc2b, 5033403H07Rik, Ccr4, Myo18b, 4930474H20Rik, Smok4a, H2-T25, Tmco5a, Nipsnap3b, Dazap2, Zfp3, Rgs5, Zhx3, Slamf1,
Mroh8, Slc22a12, Mir3065, Elovl2, Efcab11, Eprs1, Rb1cc1, Ube2dnl1, Abca1, Tmem170b, Ms4a2, Mir322, Plekhg4, Gsto1, Nkx2-6, Rbbp5, Prdx6b, Capns2, Sh2d2a, 1700025B11Rik, 1700049E22Rik, Klhl21, Themis2, Alyreffm15, Nipal1,
Gm16677, Mgp, Draxin, Galnt6, Emx2, Sppl2a, Fzd9, Slc6a7, Fbxo40, Stom, Sec61a1, Icosl, Zfp599, Nob1, 1700110C19Rik, Fscb, Neu3, Dema1, Tnfrsf18, 2310009B15Rik, Lmod2, Gm10619, Gpihbp1, Rpl13a, Gm10007,
Vps33a, Mphosph10, Map3k5, 4930533B01Rik, Mirlet7b, Jakmip1, Cpa5, B230206H07Rik, B3galt4, Mrpl16, Gm12191, Nfxl1, Gm5622, Exosc9, Pnp2, Gng11, Rhox2e, Cpq, Ddx59, Bglap, Cmip, Mir3089, Snord7, Dgat2l6, Vmn1r171,
E230016K23Rik, Dok5, 1700010D01Rik, Psmc3, Cyp3a25, Neurog3, Slc26a7, Cox7c, 1700001D01Rik, Gm6793, Hddc3, Btbd1, Rps14, 1600029O15Rik, Mir540, Cntrob, Usp48, Gpt2, Lrfn4, Rgs22, Pglyrp3, Rag1, Tap2, Zfp618, Vmn2r121,
Vpreb1b, Uchl5, Slc24a4, Or1q1, Gm20362, Mup1, Eif3j2, 6720483E21Rik, 9330162B11Rik, Dach2, Gm12522, Ddah1, Ubr4, Inpp5d, Gm15408, Dach1, Tnni3, Prss43, Mir376a, Flt3, Klk13, Kcna4, Or12k5, Slc52a3, 4933408N05Rik,
Rpl10a, Pxt1, Alox5, Nle1, Ubash3a, Mzf1, Slfn2, Rpl7l1, Dusp18, Pigm, 9630028B13Rik, Gprc5a, Tex26, Ms4a18, Tenm3, Aicda, Otud6a, BC021767, Kbtbd11, Rpl23a, Grap2, Nbl1, Csf2rb, Xcr1, Ros1,
Kmo, Asb11, Tpra1, Slpi, E2f5, Syt5, Rad9a, Tagln2, Gm266, Ankrd34b, 5031425F14Rik, 1700028J19Rik, 4930533P14Rik, Slc5a4a, Lrp1b, Vmn1r57, Lpcat3, BC037704, Tnfrsf13b, Lrrtm4, Fer1l5, Dsn1, G0s2, Ush1g, Extl3,
Otop2, C1ql4, 2310068J16Rik, Lrfn1, B230119M05Rik, 4933430N04Rik, Avl9, Hapln1, Kif26a, Klk10, Fgl1, Xlr5c, Mir204, Cetn3, Nhlh1, Amot, Enpp3, Capn11, Bola2, Ofcc1, Ceacam5, Cypt14-ps, Magoh, Scube1, Rpl17,
Spata21, Rpl8, Raver2, Rab17, Hmgb2, Frmpd4, Gm16062, Lctl, Vmn1r56, Sirpb1a, Dleu2, 4930455D15Rik, Olig1, Cd9, Klhl10, Pin4, Glra4, Tox4, Nptx2, Tm9sf4, Tspo, Gnptg, BC039966, Pip, Sult4a1

Perturbed factor: Myc (DataSet_11_272)
